# BRD-K09900382

Organism: Homo sapiens
Source: Harmonizome dataset LINCS L1000 CMAP Chemical Perturbation Consensus Signatures
Set type: small molecule perturbation
Association: gene-small molecule associations by differential expression of gene following small molecule perturbation
Measurement: gene expression by L1000 assay

Increased expression (210):
TXNRD2, BBS4, MICALL2, GSTZ1, MMP14, IFI35, C2CD5, EPHB4, HTR3A, PSMB8, PGLS, DAG1, DHX58, NUDT18, AMACR, MZT2A, ANGPTL4, SHARPIN, APEH, PLXNB3, NUCKS1, HSD3B1, FBXL15, XAF1, ING4,
MTMR11, TULP3, RPL13P5, RTEL1, TMED1, QTRT1, MX2, METTL17, TTLL3, PLEKHA5, LAMA4, TRAF4, MMP24, FKBP10, NOD1, NME3, ARHGEF10, SPON2, TMED3, ACKR4, EYA4, TMEM161A, TRMU, C1QTNF3, CYB561D2,
USP18, RABEP2, ARMC7, DHX30, C1orf35, CLCN7, CHD8, RHBDF1, TFCP2, MED1, SDHA, TM7SF3, E4F1, PGAP2, MLF2, SLC25A6, HMG20B, TRPM8, KAT2A, PRRC2A, CERS4, ALOX15B, PIGB, TASOR, IFNAR2,
CHST10, NMUR1, PARP4, RRM1, TRPC1, LMNB1, DNAJC4, STARD3, MAP4K1, NUBP2, MRM1, ACSM1, ABCA3, CSF1R, SEC31B, AP2M1, PRKCA, HSPG2, POF1B, DDX23, ZNF34, BMP1, XCR1, ALPI, ZMPSTE24,
AP4M1, CC2D1A, BCL7C, BMP7, KRI1, DDX60, DLST, RHBG, SIX1, B3GALT5, LINC01587, PCDHA10, CCDC57, FAT1, ZBTB17, SLC27A6, PICK1, BNC2, CDC14B, LY6E, TRAF2, CEP164, IFI44, BCL2L10, SCO2,
RTP4, E2F4, POLM, ATP13A1, FDXR, GPER1, KNOP1, EFNA4, NLRX1, MYO3A, C5orf15, PLA2G7, TXN2, PANX1, BHLHE41, CHRNA6, CCHCR1, OAS1, ZNF428, TAF15, H2AC14, RHOC, P2RY6, CLSTN3, SRPX2,
ZNF771, HSD17B14, MX1, CNTLN, SDHAP1, PRDM5, TRIM22, FA2H, OGFR, MAPK4, UBA7, GRIA4, TMCC1, SPO11, OSBPL7, ZMAT5, ETV5, STRADA, KIF24, KCNK13, XPO1, INF2, RNF121, ZNF174, HAUS7,
FSHR, HNRNPA0, DROSHA, PTDSS2, KLHL22, ITPR2, SMARCB1, SOX18, MIPEP, CROCC, UNKL, MCM7, ZNF205, GFM1, OAS3, RHOT2, HNRNPA1, CTSW, MPZ, INTS14, LIMD2, COL9A1, BPTF, RALGAPB, NETO2,
LHCGR, AMH, CYSLTR2, HCFC1R1, TELO2, CGB3, RHBDD3, FANCC, MAN2C1, ST14

Decreased expression (198):
MSRA PPID ADGRA3 GLRX2 CACYBP ALB LGMN NR0B2 PPP2CB APOH BCAS2 AHSG KDELR2 UBB MYL12A F3 FGL1 PDE2A EPCAM MIR600HG PSAT1 MMP8 TSPAN13 GGH SERPINA7
ODC1 RNF141 SH3BGR G0S2 SUCLG1 HIPK1 RAB6A ZNF154 DPM1 NDUFS4 SLC15A2 USP2 BPI CHMP2A SPCS3 LIAS CYP4A11 P4HA2 WASF1 C7 KCMF1 MRPS10 CSF2 ZNF669 PSMG1
DHPS ZER1 GIMAP5 CRISP3 MIR124-1HG PROC ARPC5 PDP1 TUBA1C MCFD2 KNG1 UAP1 CD5L DNASE1L3 ACSL4 SLC8A2 SEC13 RPAP2 GFPT1 P2RY13 SERPINA4 FCMR NME8 RAB1B ORM1
ITIH2 TCF4 MMADHC SORT1 TMEM33 HSPA1A GRM1 PIAS2 MYL12B MYOZ1 COXFA4 SLC16A7 FABP4 ACOT13 COQ10B ACKR5 SERTAD3 FGA TUBA4A IVNS1ABP EBAG9 COX17 ADIPOR1 CFL1 HAO2
USP46 OXSR1 CHIC2 CES1 ENO3 SMAD5 XBP1 RCAN1 MPC1 PLPBP APOA2 CTSV DERL1 SPANXD DUSP9 DNAJB1 UMOD ATP5PB NPR3 RPL9 PRPF38B CEACAM8 CKS1B PPAT ACBD3
YWHAB LINC01963 DEFA4 APOB CA4 CCDC186 SLC12A3 PTP4A1 LSM3 MAP1LC3B FGF9 BHMT2 ATP5PD RPL7A LHFPL6 ADAM9 PAK6 CISD1 NDUFS1 SRPRB RPL31 DNAJB4 AGAP1 SKAP2 ACKR1
PLG EHD1 DNAJB9 WDR45B AGTPBP1 CHORDC1 MAN1A1 PADI4 FTH1 HADHB CTNNA3 NDUFV2 SLN ELP3 ALDOB FTSJ1 ACTN2 PKP1 HPCAL4 TMEM14B PDGFRA PPFIA2 RAB1A GABRA3 MAGEC1
RCHY1 MAT1A LRIF1 STARD8 ARF4 CALU SERPINB10 PSMD6 RAB7A SLCO4A1 KCNK3 HABP2 DNAJC3 PFKFB2 NPHS2 TFB2M HAMP EIF3I SCAMP2 EGF PAX9 TACC1 ITM2A
